Gene list: Genes Up-Regulated In Mbnl2 Binding Sites In Hippocampus From Myotonic Dystrophy 1 Patients Vs Healthy Controls GSE68890
Species: Mus musculus
Database: Enrichr library HDSigDB Mouse 2021
Study: GSE68890
Set type: gene signatures collected for Huntington's disease research
Resource: https://www.hdinhd.org/

Genes (16):
Nppb, Cndp1, Krit1, Map3k4, Kdm5d, Pim1, Cryl1, Clint1, Eif2ak3, Pou6f2, Lrp8, Pth2, Kdm5c, St8sia6, Rai1, Myo16
